Silenced gene: R3HCC1L
Species: Homo sapiens
Database: CM4AI KOLF21J CRISPRi Gene Perturbation Atlas, Harmonizome

Up-regulated genes (272):
HSPB9 SIK1 MCM9 SPI1 PCDHGA7 ENPP6 BPI CA9 POU5F2 AMDHD1 PNMA8B WDR5B KLHL31 ATL1 FZD9 CCDC17 C1R SLC17A7 CIMIP2B ZNF835 SPACA9 NCR3LG1 TAPBP TSC2 NDST4
SLC47A1 ANXA4 CD36 FAM50B MAPK3 CLDND1 INSM1 NELL2 PSMC2 RAB37 ZDHHC19 PPME1 PARD6A SLC4A3 DYDC1 FIZ1 CDCA7 SLC34A1 ADIPOR1 TTC16 PCDHB9 UNC45B RERGL WNT4 SMIM47
GDPD3 METAP2 FAM184A CTNNA2 KCNT1 MISP PRDX6 LAMP5 MGARP MNT NRIP2 RAD9B BAAT ARMC2 SLC4A10 ALOX15 CLUL1 BRAF LDB3 DNAJB7 NOS3 AGBL1 PSME4 OSBPL7 NSD2
HIC1 SOD3 TTLL10 TLCD1 SGMS2 H2BK1 CD300A ODAPH ABHD14B ADGRV1 KLLN STRADB KLRB1 H2BC4 C16orf89 AHSG RBM27 DRD4 SH3TC2 CD37 C4orf17 AP4B1 KLHDC1 IL4I1 EMILIN1
PTGDS S100A13 MYB CDK20 THAP10 SP100 IZUMO4 IL17C HPCAL4 RUMY3 RTL8A MRS2 C1QTNF2 FKBP1C RP1L1 NUDT17 ZFP36 DUSP8 ATG4A IRF9 MUC1 SLC22A13 IL18 EXTL1 COL8A2
NPPA GBX1 ELOVL2 ZNF404 CLEC7A CELA2B SLC28A1 CBY2 TRHR VSTM2B EGFL6 TMEM276 KCNK15 CD101 C2CD4D PRKRIP1 LTC4S PRODH NDFIP1 MAPK9 SERF1B LAS1L ABCC11 CPM WDR93
SEMA3A DAAM2 SPSB1 ZGLP1 GATA6 CFAP299 ZNF766 MARCOL DTWD1 RNF130 ACSL5 AGER PLAAT2 CIMAP1B LY96 BLOC1S6 BTN3A2 KCNK13 CORIN MYOZ1 FGF20 UBQLNL OXSM ZNF25 EMID1
TNN CHMP2B C2orf76 SPMIP3 TIMP3 FMNL1 GJA4 GFRAL SLC22A7 FGL2 MPP2 GOLGA6A AKR7A3 RIBC2 LCP2 TTC21A RO60 PCDH11X GPHN DENND2B HPD H4C2 EPHA3 IRX4 NME6
TBX6 SLC43A2 CAMK2B BCHE EPHA10 CEP55 MDH1 SLC8A2 STRC CTF1 TBCCD1 ELAVL4 TEKTIP1 ISLR2 AARD FAM221B TCIRG1 PTCD1 TDO2 REM2 SERPINE1 NHERF1 DUSP9 ZNF285 NPSR1
DUSP10 TUBA3D CCDC77 SPRR2F FLRT3 SSC5D DGAT2 CASS4 NIPSNAP3B SNX15 FBLN7 MUCL3 BTBD18 TMEM81 DNAH6 AP3B1 C10orf67 GNG3 RBPJL TSLP PRKCD CORT ALDH1A1 ADH6 LEAP2
PRSS55 SEC13 STAB1 PADI4 MYO18B TNFRSF25 FLI1 ECE2 KRTAP5-11 FAT3 RSPH10B MEIKIN MN1 TRIM33 COL4A2 ERICH1 ATAD5 NEMF FBXO38 SLC16A5 CIROZ CFAP69
